CPC015 A549 24H-thiothixene-10.0
Homo sapiens, Enrichr library LINCS L1000 Chem Pert

Set type: genes differentially expressed after treatment with a drug or compound
Resource: https://clue.io/

Up-regulated or higher (57):
ACKR4, ADAM10, AFM, AKR1C1, APOE, ARHGAP25, ARHGEF7, ARL4A, ASB4, ASMTL-AS1, ATP2B2, ATRX, B4GALT1, BAX, C6orf62, CA4, CALCB, CAMSAP2, CASC3, CASP10, CBFA2T2, CCDC177, CCR9, CD40, CDS2,
CHCHD7, CHRDL1, CYP2J2, DDIT4, DGCR6L, DHRS12, ELAVL2, ENC1, EPHB2, FBXO24, GAA, GHR, GNB5, GNL3L, HLF, HLTF, HRC, HRH3, HTR3A, JAG1, KCNF1, NAXD, NOTCH1, NPM1, NR1H2,
NRG1, P4HTM, RASGRF1, STAT3, STXBP1, TP53, UBQLN2

Down-regulated or lower (48):
- ADGRE3 (adhesion G protein-coupled receptor E3)
- ADSS2 (adenylosuccinate synthase 2)
- ASCC3 (activating signal cointegrator 1 complex subunit 3)
- BAD (BCL2 associated agonist of cell death)
- BCKDHB (branched chain keto acid dehydrogenase E1 subunit beta)
- C2CD2 (C2 calcium dependent domain containing 2)
- C2CD2L (C2CD2 like)
- CDK9 (cyclin dependent kinase 9)
- CEND1 (cell cycle exit and neuronal differentiation 1)
- CENPA (centromere protein A)
- CHEK1 (checkpoint kinase 1)
- CXCR5 (C-X-C motif chemokine receptor 5)
- DAPK3 (death associated protein kinase 3)
- DAXX (death domain associated protein)
- DYRK1B (dual specificity tyrosine phosphorylation regulated kinase 1B)
- EXTL3 (exostosin like glycosyltransferase 3)
- GFI1B (growth factor independent 1B transcriptional repressor)
- HNRNPH2 (heterogeneous nuclear ribonucleoprotein H2)
- HUWE1 (HECT, UBA and WWE domain containing E3 ubiquitin protein ligase 1)
- IL27RA (interleukin 27 receptor subunit alpha)
- KCNQ2 (potassium voltage-gated channel subfamily Q member 2)
- LLPH (LLP homolog, long-term synaptic facilitation factor)
- MLEC (malectin)
- NEU2 (neuraminidase 2)
- NPEPL1 (aminopeptidase like 1)
- NR0B1 (nuclear receptor subfamily 0 group B member 1)
- NR0B2 (nuclear receptor subfamily 0 group B member 2)
- NR4A3 (nuclear receptor subfamily 4 group A member 3)
- PCLAF (PCNA clamp associated factor)
- PKLR (pyruvate kinase L/R)
- PLEKHH3 (pleckstrin homology, MyTH4 and FERM domain containing H3)
- PPP1R14B (protein phosphatase 1 regulatory inhibitor subunit 14B)
- PRAMEF11 (PRAME family member 11)
- PSMB1 (proteasome 20S subunit beta 1)
- REEP4 (receptor accessory protein 4)
- RPA1 (replication protein A1)
- RREB1 (ras responsive element binding protein 1)
- SFRP1 (secreted frizzled related protein 1)
- SMNDC1 (survival motor neuron domain containing 1)
- SOX11 (SRY-box transcription factor 11)
- SYNRG (synergin gamma)
- TIMM17B (translocase of inner mitochondrial membrane 17B)
- TMEM156 (transmembrane protein 156)
- TNIP1 (TNFAIP3 interacting protein 1)
- TOR1A (torsin family 1 member A)
- TRAM2 (translocation associated membrane protein 2)
- TRPM3 (transient receptor potential cation channel subfamily M member 3)
- UTP25 (UTP25 small subunit processome component)
